Set: LJP009 A375 24H-HY-11007-10
Species: Homo sapiens
Database: Enrichr library LINCS L1000 Chem Pert
Set type: genes differentially expressed after treatment with a drug or compound
Resource: https://clue.io/

Up-regulated or higher (44):
- CCN1 (cellular communication network factor 1)
- RGS2 (regulator of G protein signaling 2)
- ADIRF (adipogenesis regulatory factor)
- ABCC4 (ATP binding cassette subfamily C member 4 (PEL blood group))
- HMOX1 (heme oxygenase 1)
- COL3A1 (collagen type III alpha 1 chain)
- MAP4K4 (mitogen-activated protein kinase kinase kinase kinase 4)
- IGFBP7 (insulin like growth factor binding protein 7)
- MET (MET proto-oncogene, receptor tyrosine kinase)
- C7 (complement C7)
- BPHL (biphenyl hydrolase like)
- COL1A2 (collagen type I alpha 2 chain)
- AOC1 (amine oxidase copper containing 1)
- TSPAN1 (tetraspanin 1)
- ODC1 (ornithine decarboxylase 1)
- ABCC3 (ATP binding cassette subfamily C member 3)
- CD81 (CD81 molecule)
- NT5E (5'-nucleotidase ecto)
- MAPT (microtubule associated protein tau)
- LGR4 (leucine rich repeat containing G protein-coupled receptor 4)
- CEACAM6 (CEA cell adhesion molecule 6)
- EPHX1 (epoxide hydrolase 1)
- NKX3-1 (NK3 homeobox 1)
- COMP (cartilage oligomeric matrix protein)
- BAG3 (BAG cochaperone 3)
- PSD3 (pleckstrin and Sec7 domain containing 3)
- MAMLD1 (mastermind like domain containing 1)
- MXRA7 (matrix remodeling associated 7)
- COL6A3 (collagen type VI alpha 3 chain)
- AKR1C3 (aldo-keto reductase family 1 member C3)
- BGN (biglycan)
- CHST15 (carbohydrate sulfotransferase 15)
- LIG1 (DNA ligase 1)
- FAM171A1 (family with sequence similarity 171 member A1)
- COL1A1 (collagen type I alpha 1 chain)
- PDE4DIP (phosphodiesterase 4D interacting protein)
- FXYD6 (FXYD domain containing ion transport regulator 6)
- DUSP1 (dual specificity phosphatase 1)
- TTC3 (tetratricopeptide repeat domain 3)
- CDKN1C (cyclin dependent kinase inhibitor 1C)
- COL5A1 (collagen type V alpha 1 chain)
- PHLDA2 (pleckstrin homology like domain family A member 2)
- IGFBP2 (insulin like growth factor binding protein 2)
- SERPINB9 (serpin family B member 9)

Down-regulated or lower (51):
BRD2 BSG C3 CADM1 CAMK2N1 CCT2 CD59 CEMIP2 COL4A5 CXCL14 CYB5R2 CYP51A1 DIO2 EDN3 ELOVL2 ENOSF1 ERBB3 FABP7 FGL2 FST FXYD3 FZD7 GAS7 GBP2 GOLGA8A
GPNMB GRWD1 HLA-DMA IER3 IL32 KLF9 KRT14 KRT23 LDLR MAFF MEGF9 MSMO1 NR1H2 RAB25 SCD SCGB2A2 SDC2 SERPINA3 SLC39A8 SPTSSA TF TIPARP TPST2 TXNIP VGLL4
ZFP36L2
